Set: carboplatin (30 h) 10339178 human GSE13525 sample 3031
Species: Homo sapiens
Database: Enrichr library Drug Perturbations from GEO
Study: GSE13525
Set type: genes differentially expressed after treatment with a drug or compound
Resource: http://www.ncbi.nlm.nih.gov/geo/

Up-regulated or higher (423):
ABRAXAS2, ADO, ADORA2B, ADPRM, AEN, AHR, AIRIM, AMMECR1L, ANKRD1, ARC, ARIH2OS, ARL13B, ARRDC3, ASNSD1, ATF3, AUNIP, AVPI1, BDKRB1, BEX2, BHLHE41, BIRC3, BORCS7, BRD2, BYSL, C18ORF21,
C19orf48P, C4orf46, C5orf34, CAMTA2, CBLL1, CCDC137, CCDC138, CCDC77, CCDC86, CCL20, CCNB1IP1, CCNL1, CCT6A3P, CDADC1, CDC42EP1, CDC6, CDC7, CDCA5, CDKN2AIP, CDT1, CEBPB, CEBPG, CENPH, CENPQ, CENPU,
CHAC1, CHAC2, CITED2, CKAP2L, CLDN1, CLHC1, COA7, COXFA4L3, CSRNP1, CTH, CXCL11, CXCL2, CXCL3, CXCL8, DDB2, DDIAS, DDIT3, DDX20, DDX21, DDX55, DDX60L, DHX33, DLGAP1-AS2, DLX1, DLX2,
DMTF1, DPF2, DTL, DUSP1, DUSP12, DUSP14, DUSP6, E2F7, E2F8, EAF1, EDN1, EFNA1, EGR1, ENC1, ENKD1, EPB41L4A-AS1, EPHA2, ERFE, ERRFI1, ESCO2, ETS1, ETS2, EXO1, EXOC8, EZH2,
F3, FAM110A, FAM13B, FAM24B, FAM53C, FAM86B1, FAM86C1P, FGF2, FIGNL1, FOSL1, FOSL2, GADD45A, GADD45B, GARS1, GAS5, GATA6, GDF15, GEM, GINS3, GORAB, GPT2, GRPEL2, GTPBP2, HAUS3, HBEGF,
HES4, HOXC6, HSPA14, HSPBAP1, ICAM1, IER2, IER3, IFIH1, IFIT2, IFIT3, IFRD1, IL12A, IL1A, IL1B, IL32, IL6, IL7R, INHBA, INHBE, IRAK2, IRF1, IRF7, IRF9, IRS2, ISG20,
ISL2, JAG1, JUN, JUNB, KCTD13, KLF10, KLF4, KLF6, KLHL21, KLRC1, KRTAP2-3, LCOR, LETMD1, LIAS, LIF, LIMD2, LIN37, LINC00525, LINC00973, LINC01002, LMCD1, LOC100133130, LOC100287515, LOC100288781, LOC100506718,
LOC153546, LOC374443, LOC389765, LOC401317, LRRC2, LRRC8E, LTF, LUC7L, LURAP1L, MAFF, MAFK, MAK16, MAP1S, MASTL, MATN1-AS1, MCM10, MID1IP1, MND1, MOCOS, MORC3, MRM3, MTF2, MTFR2, MYC, NAT9,
NAXD, NEIL3, NEMP1, NEURL3, NFIL3, NFKB1, NFKBIA, NFKBIB, NFKBIE, NFKBIZ, NFXL1, NGF, NMRAL2P, NOC3L, NOP2, NOP56, NR1D2, NSRP1, NSUN5, NUAK2, NUP42, NUPR1, NXT1, OASL, ORC1,
ORC6, OSER1, OSGIN1, PAK1IP1, PALM2AKAP2, PCGF6, PCK2, PDP1, PDRG1, PHLDA1, PIGA, PIM3, PISD, PKD1P1, PKMYT1, PLD6, PMAIP1, PNPT1, POC5, POLD1, POLR1C, POLR3C, POLR3F, POMZP3, PPCDC,
PPIF, PPP1R15A, PPP3CC, PSAT1, PSMC3IP, PTPRR, PTX3, PXK, RAB24, RAB33B, RAB39B, RAB9A, RAD51AP1, RASGRP1, RASSF1, RBM18, RCAN1, RCL1, REL, RELB, RFWD3, RIOK1, RIPK2, RND3, RNF114,
RNF138, RNF44, RP9, RPL22L1, RRM2, RSRC2, RUSC1, RWDD2B, RYBP, SARNP, SAT1, SCAF8, SCAMP1-AS1, SDE2, SERPINB2, SERTAD1, SERTAD2, SESN2, SIAH2, SINHCAF, SKA1, SLC16A1-AS1, SLC19A2, SLC25A21-AS1, SLC43A3,
SLFN5, SNAI2, SNAPC1, SNHG1, SNHG11, SNHG12, SNHG15, SNHG17, SNHG32, SNHG8, SOCS2, SOD2, SOX9, SPAG1, SPATA2L, SPRTN, SPRY2, SRFBP1, SRSF7, STC2, STRA6, SUPV3L1, TAF1A, TAF1D, TENT5B,
TERF2IP, TEX30, THAP1, THAP10, THAP9-AS1, THSD1P1, THUMPD2, TICAM1, TIFA, TIMM9, TIPARP, TIPIN, TMEM138, TMEM140, TMEM268, TMEM52B, TMEM79, TNFAIP3, TNFRSF10A, TNFRSF10B, TNFRSF12A, TNFRSF9, TPRA1, TRAF1, TRAIP,
TRAPPC6B, TRIB3, TRIM68, TRIT1, TSPAN2, TSTD2, TUFT1, TWNK, TXNIP, TXNL4B, U2AF1L4, UAP1L1, UBD, UPP1, USP18, USP36, USP37, USP53, UTP23, VCPKMT, VEGFA, VPS37B, WDR74, WHAMM, XAF1,
YJU2B, ZBED3, ZBTB2, ZBTB21, ZBTB24, ZBTB48, ZC3H12C, ZC3H8, ZCCHC8, ZFAND1, ZFAND2A, ZFAS1, ZFP30, ZFP36L2, ZFP69, ZFP69B, ZMYM5, ZNF14, ZNF16, ZNF184, ZNF195, ZNF200, ZNF222, ZNF227, ZNF23,
ZNF267, ZNF280C, ZNF319, ZNF34, ZNF367, ZNF383, ZNF394, ZNF436, ZNF45, ZNF473, ZNF561, ZNF57, ZNF571, ZNF623, ZNF670, ZNF684, ZNF689, ZNF697, ZNF700, ZNF764, ZNF766, ZNF826P, ZSCAN21

Down-regulated or lower (176):
SDF2L1, MROH2A, MAPKAP1, AKR1B10, LXN, STC1, CFTR, PLSCR4, PARD6B, SMYD3, CDCA3, C2CD2, PLIN3, LOC338620, LOC100506828, WWP1, HMGCR, ALG14, HSPA8, PSRC1, LOC100507328, EEIG2, MSMO1, KRT19, LOC283357,
IL7, ROBO1, COL5A1, ALCAM, ARL6IP5, AKR1C3, LOC100506100, WNT5A, GALNT7, ELOVL6, HSPA1B, HEATR5A, LOC100288985, SEMA5A, ZBED5-AS1, OXTR, TYRP1, RGS2, NPEPPS, OPN3, TPK1, CTSW, CD24, FZD2, FAM114A1,
CCDC102B, HSD17B11, LOC100287628, GPX8, FAT4, PCDH10, OTUD6B-AS1, SLIT2, H3P6, CCBE1, COMMD1, NALF1, FMO3, KCNN2, ARMC9, NUBPL, DLGAP5, CDH13, CCNB1, ZBED10P, SESTD1, DISC1, SCD, ACTR3C, RAB4A,
PTPRG, COLEC12, MEIS2, ARLN, DANCR, EID2B, SLC39A11, RNASE4, GPC6, COLEC10, CCDC80, SLC5A3, SLC12A2, LOC100134445, CTTNBP2, TMEM117, NR2F1, NARF, ANKRD37, KLHL4, LOC100509635, H2BC9, PTGER2, SQLE, EXT1,
UBE4B, MRGPRF, CAP2, SLC17A5, SCARNA15, GMDS, EHBP1, LPCAT1, PSD3, SNHG3, SNHG19, RTN4IP1, KIF20A, BMP4, ARL15, ZNF804A, AKR1C2, CYP4X1, MAGEH1, ZFHX4-AS1, ARB2A, SPA17, TENM2, TM4SF18, ADGRL4,
NRXN3, AQP11, WSB2, LINC00942, TMEM170B, KBTBD7, PLK1, DIPK1A, UNC13B, HMGCS1, FBXL4, PLAC8, CUX1, ENOX1, SPANXC, TBC1D5, MEGF9, GET1, SLC39A10, LOC100506748, ITGA1, SCFD2, SPHAR, OLFML1, LNP1,
NADK2, P2RY6, NBEA, KIAA0232, RBMS3, ADK, MIR210HG, HSPA1A, HSPE1, FRMPD4, BTN3A2, SUMF1, FAM228B, SULF1, RAB26, H1-2, AGAP1, INSIG1, EDIL3, COX7B2, GBE1, SELENOP, SUGCT, MSRA, SPOCK1,
CSN3
